HK-CB19
Homo sapiens, Enrichr library LINCS L1000 Chem Pert Consensus Sigs

Set type: genes differentially expressed after treatment with a drug or compound
Resource: https://maayanlab.cloud/sigcom-lincs/#/Download

Up-regulated or higher (245):
KCNN4, PDZK1IP1, GLIPR1, NPTX2, HNMT, TRIM44, NID2, IFI44, CALB2, PFDN4, SPDL1, SPRY2, CYBB, PAPSS2, CD83, RARRES2, MUC5B, RCBTB2, CX3CR1, NBL1, FAP, XPO1, SCD, ETV1, COG7,
EIF5A, TARDBP, CDKN2A, SCRIB, ACTC1, GAS1, LSS, AOC1, MSMB, RBBP6, TRAPPC3, RIN2, SCGB1D2, EPYC, XYLT1, PDZRN3, HNRNPH3, TMPRSS2, NUP107, DNM1L, PLEKHA5, FBN2, PISD, PNN, WDR6,
DOCK10, SRC, MRPS16, PDGFRA, MAP7, TARBP1, PTEN, CDC42EP4, MSH6, MAP3K5, HMGB2, GPX1, DSE, DDAH1, SPATA20, DPYD, CXCL12, TBC1D4, GGA2, RHOBTB3, RNASE6, COL5A1, BASP1, THBS1, SAMSN1,
ADARB1, TUBB6, GGA3, LSM8, PDE9A, EPS8L2, GALNT12, OAS1, HSPA6, ANP32E, RGS1, HMG20B, ZNF274, KANK1, WASHC4, RPS4Y1, TMPRSS3, UBE2G2, C2CD5, MBOAT7, MCM5, DNAJA1, ZIC1, DHRS2, RBM47,
TSLIG3A, NAA15, AGR2, SCAF11, QPCT, TRA2B, PCNA, TRMT2B, MCAM, PFKP, PCP4, CGA, GMPR, HLA-DQA1, PHTF2, BHLHE41, TLE4, CPSF1, EIF3M, IRS2, LRRC37A3, DMXL2, MNDA, CDH11, LGALS1,
TFF1, RSL1D1, SPATS2L, INAVA, TAOK3, TRIP6, AMD1, USP18, COL6A3, LSM5, TRAF5, NEFH, NR3C1, COL2A1, NR2F2, SMARCD3, HMGCS2, TMEM97, SLC24A3, ARMCX1, DUSP2, KRT23, TARP, RAP2A, CEACAM5,
MIS18BP1, HSPA8, SNAI2, RYR1, SGK1, COPS7A, LMNB1, HSPH1, FNBP1L, PKD2, GBP1, LOXL2, STUB1, GALNT7, ANXA6, ATP8B1, MYBL1, RIPK4, DACT1, TSPAN4, PUF60, GPATCH8, VAV3, AMIGO2, DENR,
PGGHG, MYBPC1, NBN, ACTA1, FZD2, IKBKE, PTGER2, PCF11, NRCAM, BOP1, LY6E, PRP4K, KRT8, SNRPE, LXN, PSCA, SPON1, IGSF6, EIF2S3, NUP85, RRS1, ID4, MARCKS, RTN2, PHIP,
PLOD2, ACP5, IFRD2, PFKL, CELSR2, GREB1, DLK1, U2AF1, TMEM158, PAK1IP1, PDLIM3, GUSB, DAB2, CXCL13, FANCL, KDM5D, FBL, PTP4A2, PPID, NPIPB3, DAPK1, FAM13A, EPHB2, CRABP1, WT1,
PSIP1, ITM2A, SCAF4, CD81, KRT18, CACNA1A, RAB27A, VANGL1, THEM6, RAD54B, EFR3A, KRT7, CHD7, GNPTAB, TBL1X, TNFAIP2, FERMT2, NR2F1, TNNT1, ZNF91

Down-regulated or lower (245):
CAV1 ASNS DEPP1 ARG2 TAC1 CD55 ABCB1 PRDX2 MAOA DSG3 SFTPB STOM SLC75A1 G6PD CCDC92 STC1 SLC39A14 JAG1 MSX1 KRT16 KHDRBS3 MAB21L2 ENPP2 ACAT1 RNASE1
GEM PDCD4 SERPINB6 GSTA1 DNAJB9 FIS1 SERPINA3 BCAT1 CEP70 CXCL14 VSNL1 TXNL4A CLDN1 LAGE3 STK39 JAM2 F2RL1 PHOX2B CTNNA2 FRY DKK1 IL1RN UBE2B PCSK6 GUK1
SH3GL3 DDIT4 IDS RBP1 CLIC2 PTGS2 COL15A1 CPD VWF IFI27 FZD6 MKNK2 SELENOP RAB38 LEF1 MICAL2 GHITM CLCA2 SUSD6 CEACAM6 LAMP3 PAK1 CLDN5 S100A9 CTSV
BTG2 TGFBR2 SPRR1A PDP1 CDKN1A PI3 DCLK1 STMN2 CXADR RNF141 CYP4F3 HMOX1 DDIT3 ADD3 SLCO2A1 ASPN KRT1 PGC HCCS MTUS1 LAMP2 ATF3 LYZ PMAIP1 SDC4
TM4SF4 MXI1 EPHX1 ABHD3 AREG THBD SPRR2B GULP1 S100A8 RAPGEF5 TMBIM1 CES1 F3 TCIM HAX1 SERPINI1 KRT6A IDH2 DNAJA3 AQP1 HP PLS3 WIF1 PSAT1 FEZ1
KRT14 AKR1B10 APOA1 CST6 QDPR YIPF6 SFN ABCA8 MGP OSER1 BEX1 IRF6 PRPH SLPI DEFB1 XK DLC1 VAMP5 PLEKHA1 APOLD1 INHBE VSIG4 ELOVL5 ARHGEF3 CERS2
SNAP25 ABCC5 PTPRZ1 CA2 CFH ACKR1 SCML1 DYNLT1 CCL18 MALL NOTCH3 NRN1 TUBB2A ADIRF REEP1 TSPAN13 S100A2 EMP1 ELL2 CES2 MAFB EMCN GABARAPL2 ACSL4 APOC3
SLC7A1 LARP6 CHRNA3 YIF1A F2R SRPRB RGS5 TRIB3 IL1R1 GPR37 LTF EFNA1 SPRR1B PRSS3 PLA2G2A TSPAN7 CSTA HOPX CSNK1A1 COL17A1 MANSC1 GOLT1B LAPTM4B SLIT2 SSR4
KRT5 PLVAP TPGS2 CYB5A CLU INSR ALCAM FLRT3 COL14A1 IGFBP5 CLDND1 CHAC1 MAPKAPK2 DAZAP2 CXCL8 STN1 APOB DNAJC6 CCN3 CLEC3B AKR1C3 SYBU CPB1 CSF2RB SYT1
KRT6B MXRA5 ARL4A VAMP7 SIAH2 CD93 UGT2B28 TMSB15A PRTN3 GLTP EIF2AK1 XPO7 CYBRD1 FABP1 DSG1 LAP3 ADAMTS1 CD74 FGG AHNAK2
